CPC007 A549 6H-kuc103428n-10.0
Homo sapiens, Enrichr library LINCS L1000 Chem Pert

Set type: genes differentially expressed after treatment with a drug or compound
Resource: https://clue.io/

Up-regulated or higher (43):
EDA, JMJD7, FBXO9, SLC27A3, CETN3, ANXA2P2, ADH5, CYP4B1, UBE2C, C6orf62, SNCA, GRID2, ZNF821, PHKB, ZNF83, ATP2B1, CDH3, CPD, DKFZP434A062, TRIM13, MVB12B, UFM1, ANXA2P1, CYP2W1, C2CD5,
HNRNPA3, MNAT1, NFIL3, RGS9, INF2, TCF20, C1orf54, FTSJ1, CEP76, CDHR1, CA5BP1, CROCC, SPICE1, BAHCC1, ATG12, C5, ASRGL1, C11orf71

Down-regulated or lower (19):
- SGCB (sarcoglycan beta)
- LRP10 (LDL receptor related protein 10)
- CD27 (CD27 molecule)
- STAMBP (STAM binding protein)
- PRLH (prolactin releasing hormone)
- ERG28 (ergosterol biosynthesis 28 homolog)
- VPS26C (VPS26 endosomal protein sorting factor C)
- ANO2 (anoctamin 2)
- CASP8 (caspase 8)
- GTF2I (general transcription factor IIi)
- HSPA1A (heat shock protein family A (Hsp70) member 1A)
- CR2 (complement C3d receptor 2)
- ACBD3 (acyl-CoA binding domain containing 3)
- CHKA (choline kinase alpha)
- ITIH4 (inter-alpha-trypsin inhibitor heavy chain 4)
- PPID (peptidylprolyl isomerase D)
- ATP6V0A2 (ATPase H+ transporting V0 subunit a2)
- ARFRP1 (ARF related protein 1)
- SPR (sepiapterin reductase)
